Set: SETDB1 KO MOUSE GSE28593 CREEDSID GENE 2205
Species: Mus musculus
Database: Enrichr library TF Perturbations Followed by Expression
Study: GSE28593
Set type: genes differentially expressed after knockdown, knockout, mutation or overexpression of the named gene
Resource: http://www.ncbi.nlm.nih.gov/geo/

Up-regulated or higher (379):
Acta1, Adm, Adtrp, Afap1l1, Afap1l2, Ahnak2, Amfr, Amz1, Ankrd1, Antxr2, Anxa1, Anxa3, Anxa4, Anxa5, App, Arhgap8, Arhgef37, Arhgef5, Arid3a, Arl4c, Asb12, Asb13, B2m, B4galt4, Baiap2l1,
Barx1, Batf3, Bcor, Bgn, Bhlhe40, Bmp1, Bmp8b, Bst1, Btbd18, Capn2, Card10, Casp8, Cast, Cavin3, Ccdc184, Ccdc68, Ccn1, Ccn4, Cd28, Cda, Cdc50b, Cdcp1, Cdkn1c, Cebpb, Chdh,
Chst1, Chst11, Chst12, Chst5, Cited1, Cldn23, Cldn3, Cldn4, Cldn7, Clec10a, Cln6, Cmtm3, Cmtm8, Cnn1, Cnn2, Col4a1, Col4a2, Colec12, Copz2, Cox7b2, Cpeb1, Cpeb2, Cpm, Creb3, Crim1,
Crip1, Crlf2, Cryab, Crybg1, Csf1, Csf1r, Csrp1, Cstb, Ctdspl, Cthrc1, Cxcl10, Cxcl16, Cyba, Cyp2r1, Dazl, Dbn1, Dleu2, Dlk2, Dmkn, Dmrta2, Dsc2, Dsp, Dusp22, Dusp5, Dysf,
Ecscr, Eeig2, Efhd2, Efnb1, Elovl1, Emp3, Enkur, Eps8l2, Errfi1, Espn, Ets1, Eva1b, Exoc3l4, F2r, F3, Fam107b, Fam89a, Farp2, Fetub, Fgfbp1, Fhip1a, Fhl2, Filip1l, Flnc, Flt1,
Fndc3b, Fos, Fosl2, Frmd6, Fstl3, Furin, Fxyd3, Fxyd5, Gadd45g, Gata2, Gata3, Gbe1, Gbp2, Gcnt1, Glipr2, Gng12, Gpat3, Gpr50, Gprc5a, Gramd4, Grina, Gsn, Gtsf1, H19, Hacd1,
Hacd4, Hand1, Hilpda, Hint3, Hoxd1, Hpse, Hsf5, Hspb2, Htr1d, Ier3, Iffo2, Ifngr1, Igf2, Igfbp4, Igfbp6, Il23a, Il24, Ilk, Irf2, Irf6, Irs1, Irs2, Irx3, Isg15, Isg20,
Itpripl2, Jade3, Jak2, Jazf1, Jdp2, Jun, Kcnk6, Kctd10, Klf6, Krt18, Krt19, Krt20, Krt7, Krt8, Lad1, Ldoc1, Lgals1, Lgals3, Lhfpl2, Lhx2, Loxl2, Loxl4, Lrp10, Lrrc8c, Lsp1,
Ltbr, Lzts2, Mal, Man1c1, Map3k8, Map7d1, Mapkapk2, Marveld2, Mbnl3, Mep1b, Mfhas1, Mgll, Micall1, Mir22hg, Mlkl, Mmp12, Mmp14, Mmp9, Morc4, Mov10l1, Moxd1, Mpzl3, Msn, Mxra8, Myo1c,
Ndrg1, Nefm, Nexn, Nppb, Npr2, NR1I4, Nrbp2, Nrk, Nrn1, Nuak1, Nudt18, Ocln, Osbpl5, P3h4, P4ha2, Pard6b, Parp4, Parva, Pcdh1, Pde5a, Pdgfb, Pdlim2, Perp, Phldb2, Pik3ip1,
Pkdcc, Plac1, Plaur, Plcxd2, Plekhg2, Plekho1, Podxl, Ppbp, Prnd, Prnp, Procr, Prom1, Proser2, Prph, Prr5l, Prss23, Prss8, Prtg, Ptges, Ptpn20, Ptpn9, Ptrh1, Pxdc1, Pxdn, Pmp22,
Pygl, Rab11fip5, Rab32, Rasd1, Rasl10a, Rbm46, Rbms1, Reep5, Rell1, Retreg1, Rhob, Rhoc, Rhoq, Rhou, Rin3, Rnf103, Zfp36, Rnf217, Rras, S100a11, Sack1f, Samd4, Sat1, Sbsn, Scara3,
Sct, Selenon, Sema4c, Septin4, Serpinb9, Serpine1, Serpinh1, Setd7, Sfi1, Sgms2, Sh3glb1, Sh3rf2, Slamf9, Slc22a23, Slc25a24, Slc25a31, Slc30a2, Slc34a2, Slc35f5, Slc36a4, Slc44a3, Slco2a1, Snx33, Sorcs2, Sos2,
Sowahb, Spart, Specc1, Spz1, St3gal5, Stard10, Stbd1, Stx7, Sycp2, Sycp3, Tacstd2, Taf7l, Tagln, Tchh, Tesk1, Tex101, Tex12, Tgfb1i1, Tgm2, Thbs1, Tinagl1, Tlcd3a, Tmbim1, Tmc4, Tmem130,
Tmem37, Tmprss2, Tnfrsf12a, Tnfrsf1a, Tnfrsf9, Tns4, Lcp1, Tpm1, Tpm2, Tpm4, Trpv2, Tspan2, Tspan9, Tulp1, Ube2h, Ube2j1, Ulk2, Unc5b, Upk3bl, Vamp8, Vgf, Vgll3, Vnn1, Wnt4, Wnt7b,
Wt1, Yaf2, Zfp37, Zmat1

Down-regulated or lower (130):
- Accsl (1-aminocyclopropane-1-carboxylate synthase (inactive)-like)
- Ak7 (adenylate kinase 7)
- Alpl (alkaline phosphatase, liver/bone/kidney)
- Ankrd35 (ankyrin repeat domain 35)
- Ano9 (anoctamin 9)
- Apela (apelin receptor early endogenous ligand)
- Apex1 (apurinic/apyrimidinic endonuclease 1)
- Apoa2 (apolipoprotein A-II)
- Aqp3 (aquaporin 3)
- B4galnt4 (beta-1,4-N-acetyl-galactosaminyl transferase 4)
- Bckdhb (branched chain ketoacid dehydrogenase E1, beta polypeptide)
- Bdh2 (3-hydroxybutyrate dehydrogenase, type 2)
- Calcoco2 (calcium binding and coiled-coil domain 2)
- Calhm6 (calcium homeostasis modulator family member 6)
- Calml4 (calmodulin-like 4)
- Capsl (calcyphosine-like)
- Catsperz (cation channel sperm associated auxiliary subunit zeta)
- Cbr3 (carbonyl reductase 3)
- Ccdc160 (coiled-coil domain containing 160)
- Ccno (cyclin O)
- Cenpm (centromere protein M)
- Chek2 (checkpoint kinase 2)
- Chga (chromogranin A)
- Cobl (cordon-bleu WH2 repeat)
- Cripto (cripto, EGF-CFC family member)
- Crisp1 (cysteine-rich secretory protein 1)
- Dpysl3 (dihydropyrimidinase-like 3)
- Egfl6 (EGF-like-domain, multiple 6)
- Egr1 (early growth response 1)
- Elovl6 (ELOVL fatty acid elongase 6)
- Enah (ENAH actin regulator)
- Enox1 (ecto-NOX disulfide-thiol exchanger 1)
- Eras (ES cell-expressed Ras)
- Esrrb (estrogen related receptor, beta)
- Etv4 (ets variant 4)
- Exoc3l (exocyst complex component 3-like)
- Exosc5 (exosome component 5)
- Fam81a (family with sequence similarity 81, member A)
- Fbp1 (fructose bisphosphatase 1)
- Fgf17 (fibroblast growth factor 17)
- Fgf4 (fibroblast growth factor 4)
- Foxd3 (forkhead box D3)
- Gbx2 (gastrulation brain homeobox 2)
- Gcsh (glycine cleavage system protein H (aminomethyl carrier))
- Gdf3 (growth differentiation factor 3)
- Gfpt2 (glutamine fructose-6-phosphate transaminase 2)
- Gli1 (GLI-Kruppel family member GLI1)
- Gli2 (GLI-Kruppel family member GLI2)
- Gpx2 (glutathione peroxidase 2)
- Gsta4 (glutathione S-transferase, alpha 4)
- Hal (histidine ammonia lyase)
- Hck (Hck proto-oncogene, Src family tyrosine kinase)
- Hirip3 (HIRA interacting protein 3)
- Hpdl (4-hydroxyphenylpyruvate dioxygenase-like)
- Hsd17b14 (hydroxysteroid (17-beta) dehydrogenase 14)
- Ifitm1 (interferon induced transmembrane protein 1)
- Inhbb (inhibin beta-B)
- Jam2 (junction adhesion molecule 2)
- Kit (Kit proto-oncogene receptor tyrosine kinase)
- Klf2 (Kruppel-like transcription factor 2 (lung))
- Klf4 (Kruppel-like transcription factor 4 (gut))
- Lama1 (laminin, alpha 1)
- Lrrc2 (leucine rich repeat containing 2)
- Lrrc34 (leucine rich repeat containing 34)
- Lrriq4 (leucine-rich repeats and IQ motif containing 4)
- Ly6g6e (lymphocyte antigen 6 family member G6E)
- Fez1 (fasciculation and elongation protein zeta 1)
- Mcf2 (mcf.2 transforming sequence)
- Mlana (melan-A)
- Morc1 (microrchidia 1)
- Mt4 (metallothionein 4)
- Mybl2 (Myb proto-oncogene like 2)
- Mycn (Mycn proto-oncogene, bHLH transcription factor)
- Mylpf (myosin light chain, phosphorylatable, fast skeletal muscle)
- Myo1f (myosin IF)
- Nanog (Nanog homeobox)
- Nefh (neurofilament, heavy polypeptide)
- Neurod1 (neurogenic differentiation 1)
- Nfatc2ip (nuclear factor of activated T cells, cytoplasmic, calcineurin dependent 2 interacting protein)
- Nodal (nodal growth differentiation factor)
- Nr0b1 (nuclear receptor subfamily 0, group B, member 1)
- Ntn1 (netrin 1)
- Olig1 (oligodendrocyte transcription factor 1)
- Olig2 (oligodendrocyte transcription factor 2)
- Pdcl2 (phosducin-like 2)
- Pdgfc (platelet-derived growth factor, C polypeptide)
- Phc1 (polyhomeotic 1)
- Pipox (pipecolic acid oxidase)
- Pla2g10 (phospholipase A2, group X)
- Polr1b (polymerase (RNA) I polypeptide B)
- Porcn (porcupine O-acyltransferase)
- Pou4f2 (POU domain, class 4, transcription factor 2)
- Pou5f1 (POU domain, class 5, transcription factor 1)
- Prdm14 (PR domain containing 14)
- Prmt8 (protein arginine N-methyltransferase 8)
- Ptch2 (patched 2)
- Qtrt1 (queuine tRNA-ribosyltransferase catalytic subunit 1)
- Rangrf (RAN guanine nucleotide release factor)
- Rasgrp2 (RAS, guanyl releasing protein 2)
- Rpp25 (ribonuclease P/MRP 25 subunit)
- SAA3P
- Tdh (L-threonine dehydrogenase)
- Sfrp1 (secreted frizzled-related protein 1)
- Sgk1 (serum/glucocorticoid regulated kinase 1)
- Slc29a1 (solute carrier family 29 (nucleoside transporters), member 1)
- Slc43a1 (solute carrier family 43, member 1)
- Slc5a1 (solute carrier family 5 (sodium/glucose cotransporter), member 1)
- Slc6a15 (solute carrier family 6 (neurotransmitter transporter), member 15)
- Slc7a3 (solute carrier family 7 (cationic amino acid transporter, y+ system), member 3)
- Snhg3 (small nucleolar RNA host gene 3)
- Sox2 (SRY (sex determining region Y)-box 2)
- Spry4 (sprouty RTK signaling antagonist 4)
- Spta1 (spectrin alpha, erythrocytic 1)
- Stat4 (signal transducer and activator of transcription 4)
- Stmn2 (stathmin-like 2)
- Tcf15 (transcription factor 15)
- Tcl1 (T cell lymphoma breakpoint 1)
- Tek (TEK receptor tyrosine kinase)
- Tet1 (tet methylcytosine dioxygenase 1)
- Tet2 (tet methylcytosine dioxygenase 2)
- Tnfsf13 (tumor necrosis factor (ligand) superfamily, member 13)
- Trh (thyrotropin releasing hormone)
- Trim2 (tripartite motif-containing 2)
- Trim43c (tripartite motif-containing 43C)
- Vegfc (vascular endothelial growth factor C)
- Xkr5 (XK related 5)
- Zbtb45 (zinc finger and BTB domain containing 45)
- Zbtb8a (zinc finger and BTB domain containing 8a)
- Zfp57 (zinc finger protein 57)
- Zic3 (zinc finger protein of the cerebellum 3)
